BRD-K12986423
Homo sapiens, Harmonizome dataset LINCS L1000 CMAP Chemical Perturbation Consensus Signatures

Set type: small molecule perturbation
Association: gene-small molecule associations by differential expression of gene following small molecule perturbation
Measurement: gene expression by L1000 assay

Increased expression (282):
MSRA, WDR45B, DENND2D, HAO2, SLC22A6, TEX10, EOLA2-DT, P2RY14, ADGRA3, EDEM2, MOGAT2, SLC5A4, ACVR2B-AS1, KIF5A, BBOX1, TAAR2, FMO1, MEFV, A2M, CNR2, UGT2B28, BFAR, KRTAP5-8, TTC22, NDUFA1,
BMX, AK5, RNF185, PTPRB, PDCD1LG2, CFDP1, CPM, PGRMC1, PTMA, COQ10B, TXN, OLA1, MRAP, DYNC1I2, GBA3, RTF2, ZC3H7B, GJA4, RGL1, FOXN2, PNRC1, PELI2, SLC12A3, RNF122, FMO4,
RAPGEF5, KCNMB4, DNAJC10, PLIN2, OR7A5, F2RL2, SFRP1, VPS11, RSL1D1, FPR3, BEX1, CXCR6, ARPC3, ADAMTS12, HJURP, SEC14L5, ENOSF1, TMEM176A, GLA, CCL2, CUBN, PLSCR4, LIMS1, INCENP, NEURL1,
YWHAB, OPHN1, TMEM144, RPL23AP32, NDUFAB1, UQCRC2, C1orf115, SERTAD3, SNRPF, LITAF, LDB2, ADGRL3, HMGA2, DCSTAMP, SSX7, ACE2, TNFSF10, OSBPL1A, ATP5MC2, SYF2, ZNF154, DAB2, SIGLEC1, HMGB3, PHAF1,
LGALS13, POM121L2, ATP5ME, RAB32, GPRC5D, SP140L, CPED1, GNS, HILPDA, NAP1L1, KCNA4, PADI2, RAB40B, ABCB1, AFF2, GNL3L, PLD1, CDH3, COMMD9, CSF2RB, PIGG, RNASET2, HOXB2, RPS17, SERPINA1,
PSMA7, TREM2, MT4, YWHAH, SLC13A3, SCD5, SEPTIN4, BSN, ADAP2, MYO16, SUB1, SCIN, ACP5, OR2S2, MPHOSPH6, ZNF835, GGT5, TMPO, PTGS1, SCAND2P, CACNB2, CERS4, PCDHGB5, TXNL1, CCDC30,
WHR1, INHBC, CD164, RBMS1, SLIRP, MMP26, RACK1, PCLAF, PARM1, USP14, GAGE1, SLC17A3, ATG10, ZNF507, MED18, VPS33A, PTPRO, SCCPDH, CNNM2, STRN, LARS1, ELOB, GABRA1, MPL, OR2C1,
ICAM1, EIF3H, COX6A1, RBM3, SLBP, HOXA5, MAGED2, OLAH, SLCO2B1, PDZK1IP1, GIPC2, TMBIM4, ATP5PD, ARHGAP32, SKAP2, THBD, ARHGAP15, TZMP1, CA4, MDM4, RPL38, DYNC1I1, MDM2, SLC22A2, GOLGA6A,
OR2B6, SLC25A38, HS1BP3, ATG14, NDUFS3, ATF6, PEBP1, SGPP1, TXNRD1, TMEM176B, MC4R, ATG7, TRH, PFDN4, SSR3, CFAP70, SLC17A1, RHOH, CACNG3, PXMP2, KLRB1, MYEF2, RTL8C, PRG2, GSTCD,
PPCS, KLF6, HOXB5, CLCN5, VTI1B, TYRP1, PDE3A, UQCRQ, ZNF286A, ADAT1, TCTN2, SLAMF8, MTUS2, ZNF394, IFNA7, VDAC1, CXCL14, FLT1, RXYLT1, OSTM1, CHMP2A, OR12D3, RMND1, PDCD5, H2BC3,
GDF10, PECR, CD63, MAIP1, PPIC, VPS35, CADPS2, TMEM50A, RPS26, DPH5, TANK, DDAH1, TRMO, EPB41L3, JAKMIP2, ATP5F1C, MS4A3, TMEM140, CHST5, MOG, RPS27L, CD59, HHEX, MAPK13, PIK3C2B,
PLEKHO2, IFNA4, HOXB7, SYT2, P2RX4, GIMAP5, CZIB

Decreased expression (265):
CCN5, NKX3-1, CETN3, BRDT, TMPRSS2, NIT1, TSSK1B, MN1, FNDC8, CT62, FBXO22, CFP, RGS14, MTOR, FGR, CD1D, ZNF606, POU3F4, PPP2R3B, CDC42EP3, VGLL3, STK3, ODAM, ARHGAP28, SMAD6,
INTS8, GGPS1, GRAMD2B, LTA, RBCK1, GRIK4, ODF1, PPIA, ANPEP, ZNF415, PLEKHF1, KLK2, SLC30A5, PSMD5, DUSP2, EXTL3, DNASE1, SMCO4, ZDHHC8BP, KRT24, SOCS7, MYO9B, COL16A1, USP20, IGSF3,
WRN, ADAM3A, SOX30, UPK1B, SLC14A1, MYO3A, AGGF1, APOC3, PTGES, DMRT1, PDHA2, FBXO42, IL17A, GRTP1, SRR, TBKBP1, GPR135, CATSPERG, IL4, ZFP37, NUP155, ADAM29, WNT2B, MROH7, AKAP4,
GALR1, PSME4, ENTR1, ANKEF1, SOX15, BMP1, AANAT, GOSR1, CCDC88C, SLC25A31, MAGEB3, CCAR2, ELN, STX10, LDHAL6B, ITGB2, NLRP3, FAT2, ADA, ZNF112, DDX4, CCDC70, CLPB, SIRT4, HOXD10,
VAV1, IFNW1, WDR41, F2, FZD3, GNAT1, ZNF79, GPRC5C, COL5A1, PDXK, DVL3, IFI30, ZNF266, HOXC13, NACC2, ZNF177, KLK3, COLGALT1, HOXA1, ADAMTS2, TRAPPC8, POLG2, PWWP3A, GRK6, COMP,
FAM30A, ACOXL, AKR1C2, ZPBP, CCDC134, MYLK3, ADGRE1, PKD1, S100A4, RAD17, OR7A10, CENPB, INS, PWP2, CPLANE1, FZD7, COASY, MAD1L1, PDGFB, C4BPB, CD3G, PLA2G5, NAA50, HGFAC, KRTAP1-1,
ZBBX, CTSZ, NCR1, PRM2, TNP1, CBS, AFDN-DT, MAPKBP1, PURG, SERPINB13, LCN1, FRAT1, SMG6, PIN1P1, IFNA2, SORBS1, RPL7A, SIM2, CYP3A4, STARD7, STIM1, SPANXD, TBX21, MPRIP, TM9SF2,
SLCO1B3, VAMP4, MAVS, SLC27A5, IL2, PDZD7, HLCS, ERMP1, BRD9, TSSK2, EIF4G3, MEPE, GLRA3, TATDN2, ANGPT1, TMSB10, MIOS, TACR3, ASCC2, WNT3, SPACA1, WNT5A, NOX5, PAPOLB, SPAG6,
LMO1, PDS5B, ADRB1, SENP3, CD300C, GMDS, SKIC2, DCAF15, MXRA7, SKI, RHBDD3, ZDHHC13, SPO11, HOXB13, VPS72, GATA4, GNG4, CHD3, GIP, UBOX5, PIK3R1, CEBPA, DDX52, GFRA2, PNPLA6,
PRKCA, PARP1, LMO7, HSD17B6, AOPEP, CLCN1, FAM168B, DLEU1, SEPTIN7, RSAD1, CAAP1, POLD2, DPYSL3, TP73, LINC02249, SETMAR, FBXO24, H2AP, ZNF350, NYNRIN, RNF19A, CSTA, MAP4K5, SETX, OBI1,
GUCA1A, GAPVD1, LRFN3, AICDA, KRT13, DHX34, LFNG, RUBCN, ITSN1, CELA2B, NSMF, IRF3, MAP3K4, FAM13C, OTUD7B
